A549 SB431542 10UM 24H
Homo sapiens, Enrichr library Sciplex Drug Perturbation Signatures 2025

Set type: genes differentially expressed after treatment with a drug or compound
Resource: https://jaspar.elixir.no/

Up-regulated or higher (499):
AARS1, ABCC1, ABCC2, ABCG2, ABTB3, ACACA, ACBD5, ACBD6, ACSL3, ACTN4, ACTR2, ADAM10, ADAR, AEBP2, AFG2A, AGAP9, AGFG1, AGR2, AKR1B10, ALDH3A1, AMOTL1, ANGEL2, ANKRD11, ANKRD12, ANXA1,
ANXA4, AP2S1, APRT, ARB2A, ARF1, ARFGEF2, ARHGAP11B, ARHGAP24, ARID2, ARIH1, ARL4C, ARMC7, ARRB2, ASAP1, ASAP2, ASXL1, ATG13, ATP2A2, ATP2B1, ATP8B1, ATXN7L1, AUP1, AVEN, BAZ2A, BCL2L1,
BRAF, BRD4, BRD8, BRI3BP, BUB1, CA12, CACNB4, CALD1, CALM1, CALR, CAMK2D, CAMKMT, CAPN2, CAPZB, CASK, CASTOR2, CBL, CCDC150, CCNB2, CCND3, CCNY, CCT4, CD44, CD81, CDIN1,
CEACAM6, CEBPB, CEMIP, CEMIP2, CENPF, CENPP, CENPX, CERS6, CHCHD10, CHD8, CHFR, CHPT1, CKAP4, CKAP5, CLIC4, CLIP1, CLOCK, CLTC, CMTM8, CNOT10, CNTN1, CNTNAP3, COL27A1, COL5A2, COMMD4,
COX4I1, COX8A, CPPED1, CRTAP, CSNK1A1, CST3, CTBP2, CTDSPL2, CTSB, CTSD, CUEDC1, CUL3, CYB5B, CYBA, DAD1, DCBLD2, DCTN4, DDX6, DIP2B, DKC1, DKK1, DLG5, DLGAP3, DLGAP5, DNAJA1,
DNAJC7, DNM1, DNM2, DOCK10, DOCK7, DTD1, DUSP16, DYNC1LI2, DYRK1A, ECT2, EFTUD2, EIF2S3, EIF3A, EIF3K, EIF4G1, EIF5B, EMC10, EMC3, EML4, EPB41L1, EPHA6, EPS8, ERLIN1, ETF1, EVA1C,
EXOC4, EXT1, FAM13B, FAM174C, FANCC, FBXO16, FDPS, FEZ2, FRMD3, FTH1, FTL, FTO, FUCA2, G3BP1, G6PC3, GAPDH, GART, GCLC, GCNT2, GIGYF2, GLIS3, GLYR1, GMDS, GMEB1, GNAI2,
GNG12, GNPDA1, GPATCH4, GPC1, GPHN, GPN2, GPS1, GPX2, GRID1, GTF3C4, GULP1, H2AZ2, H3-3B, HDAC1, HDAC4, HERC2, HIBADH, HIPK2, HMGN1, HNRNPA2B1, HNRNPUL1, HPCAL1, HSF1, HSP90B1, HSPA4,
HSPH1, IARS1, IFT74, IGFBP3, IGSF1, ILRUN, INHBB, INPP4A, INTS13, IQCK, IQGAP2, IRF2BP2, KATNBL1, KCTD1, KCTD3, KDELR1, KHSRP, KIAA0319, KIF24, KIF3C, KIF5B, KMT2C, KNOP1, KPNB1, KRT18,
KRT8, LAMA5, LAPTM4A, LARGE1, LASP1, LDAH, LDHB, LDLR, LGR4, LHFPL2, LIMD1, LIN28B, LIN52, LLGL2, LMNB1, LOC112694756, LONP1, LRP5, LRP6, LRP8, LRPPRC, MACROD1, MACROH2A1, MAP2K3, MAP2K6,
MARK2, MBOAT7, MBTPS2, MCPH1, MED13L, MEGF9, MEIS2, METTL16, MGAT5, MIA2, MIDN, MKI67, MLEC, MLLT10, MMS19, MMS22L, MPG, MRPL13, MTBP, MTCL1, MTDH, MTMR9, MUC5AC, MUSK, MVP,
MYDGF, MYO18A, MYO1E, MYO6, NAA25, NAT8, NCAPD2, NCEH1, NCOR1, NEK9, NFE2L2, NFIX, NHSL1, NKIRAS1, NLK, NME1, NQO1, NR4A1, NRCAM, NRIP1, NUCKS1, NUDC, NUDT5, NUSAP1, OSBPL1A,
OSBPL3, PABPC1, PAICS, PBX1, PCDHB16, PDE10A, PDE1C, PDE4B, PDE7B, PDK4, PDPK1, PHF14, PHGDH, PIGN, PIK3R4, PLPP1, PLXND1, PM20D1, PMS1, POLDIP3, POLE, POLR1A, PON2, PPA2, PPCDC,
PPP1R12A, PPP1R12B, PPP1R13B, PPP4R3B, PPP6R2, PRAG1, PRCP, PRDX5, PRKAG2, PRKAR2A, PRKCA, PRKCQ, PRKRIP1, PRXL2A, PSMD11, PSMD14, PTK2, PTPN11, PTPRJ, PTRH2, PUM1, PYGB, RAB10, RAB11FIP3, RABGAP1L,
RAD18, RAD51B, RALGAPA2, RBFOX3, RBM20, RBM39, RBM47, RFC3, RFWD3, RHOBTB1, RIC8B, RNASE1, RNASEH1, RNF13, RNF157, RNF43, RORA, RPL19, RPL35, RPL36A, RPL37, RPL38, RPLP1, RPS11, RPS2,
RPS27A, RPS29, RPS4X, RPS6, RPS9, RRM1, RRP36, S100A10, SCAF8, SCD, SCFD2, SELENOF, SENP6, SGO2, SH3GL1, SH3PXD2A, SLC12A2, SLC1A5, SLC25A2, SLC30A6, SLC31A1, SLC35B4, SLC35E2B, SLC38A1, SLC3A2,
SLC9A2, SLC9A8, SLF2, SLTM, SMAD3, SMARCA2, SMARCB1, SMG1, SMIM44, SMYD3, SNRNP70, SNRPB, SNX2, SNX24, SNX9, SOX9, SPATS2L, SPIDR, SRBD1, SRFBP1, SRPK2, SRSF4, SSH1, SSH2, STAT6,
STEAP2, STIL, STK32B, STRBP, STRN3, SUGP2, SZRD1, TAF1D, TAOK3, TBC1D1, TBC1D14, TBC1D4, TBC1D5, TBCK, TEAD1, TESC, TFB1M, TFRC, TGFBR2, THOC2, THSD4, TJP1, TKT, TLN1, TMEM123,
TMEM184C, TMEM260, TMEM97, TMPO, TMTC2, TNPO3, TNRC18, TOP1, TOP2A, TPCN1, TPM3, TPX2, TRIM24, TTF2, TUBB, TUBB4B, TXN2, TXNRD1, U2SURP, UBAP2, UBL4A, UGDH, USP13, USP24, USP40,
VDAC2, VKORC1L1, VPS53, WDFY1, WDR27, WDR76, WNK1, WNT7B, WWOX, WWTR1, XPO7, XRN1, YES1, ZBTB35, ZC3H4, ZER1, ZNF282, ZNF367, ZNF43, ZNF618, ZNF644, ZNF710, ZNF800, ZNRF3

Down-regulated or lower (500):
SCAF11 CBFB ERRFI1 FBXL2 BTAF1 TTC3 LUC7L PDS5A FNDC3A PPP1R21 ROCK2 TOP2B NUMB RNASE3 PMM2 GALNT10 PSD3 EPC2 ANO10 TFPI2 KIF3B ARHGEF3 BMPR2 ALDH1A1 PRKCE
CALU BCAS3 ITGB1 NR3C1 ACTG1 FILIP1 RNF213 RPSA VCP PROCR ARID4B TRIM37 MIPOL1 AK1 PATJ MATN2 PAN3 SLC4A7 SEMA3C ATM TUT4 VPS54 GDNF AVL9 AKR1C3
SRRM1 FAM171A1 FAM168A TTC28 KRT7 CPLANE1 IER3 ZMAT4 DNAAF9 RNF19A INPP4B KIZ RNF145 AKR1C1 MISP ATXN3 MKLN1 ERC2 RFX7 TPM4 PTPRF RNF38 VMP1 VCAN ELOVL1
DOP1B CTNNBL1 ABHD2 PLA2G4A GALNT15 CRK WWC2 PLEKHA5 FLNB ZBTB20 SERPINA2 DST OSMR FBXW8 RAP1B TBL1X TLK1 GPATCH8 TMEM65 SLC41A2 CUX1 SRPK1 BHLHE40 ASH2L GFPT1
RBM15 DENND5B SMAD2 LAMC1 TASOR2 EXOC6B TP53 ADAMTS10 FA2H TFPI PDE1A PLCB4 RPL15 UBE2E1 BAIAP2L1 ZSWIM6 EPHB4 GPC6 TPR IGF2BP3 YBX3 TRAM1 PRMT3 APPBP2 CHCHD3
RPL18 MDM2 ST6GAL2 SPINT2 GCC2 ESYT2 PLEKHH2 PLD5 ANXA2 MBD4 KTN1 FGB PAQR5 CTNNA1 IGF2BP2 PRPF3 SHANK2 ATP1B1 UBA6 EPS8L2 NFATC2IP ZRANB3 TENT2 ANKS1A FOXP1
ERC1 RAI1 DESI2 FOSL1 PHKB CDC42BPA ITGB5 LRP10 GALNT2 EIF4G3 YY1 HEATR5A PDE3A PNPT1 XIAP SLC2A13 SERF2 ZMYM2 YWHAQ CSE1L EDARADD PDE4D MLXIP RPS21 RPN2
CYP24A1 MLLT3 VPS13C AMIGO2 UBA1 BIRC6 EFNA5 ATOSA RCOR1 MED13 SND1 BCAS1 HLCS NEDD4 TNFSF15 GALNT11 RPS16 PCSK5 FCHSD2 TACC1 TCP11L1 VPS72 ENAH NRDE2 TSPAN14
HDAC8 NRP1 RABEP1 NIPBL AKR1C2 PCDH9 SERINC3 SIK2 ASPM DSG2 SERPINE1 PLOD2 PTMS PTPN3 PAFAH1B1 IMMP2L ITPR2 GLG1 GRAMD1A FN1 SHKBP1 BCL9L JMJD1C CEP95 RERE
PLCE1 ARFGEF1 TGFBI CCDC91 PFKFB3 NPEPPS UNK ARHGAP18 PAWR FGFR1 ARHGAP5 LAMB1 SKIL UBTF WDFY2 MYRF SPRED1 LPGAT1 PMEPA1 GBE1 NRF1 TOP6BL IGF1R LARP4B PTPRK
PARD3 RPS6KA3 TMOD3 TCF7L2 IGSF11 ZNF609 GPRIN3 INTS7 BFAR LTBP4 ZNF254 SYT1 NEDD4L ATAD2B INCENP LDHA PTP4A2 POC1B MSI2 APBB2 MEIS3 TALDO1 TAF1 YAP1 OGA
ZFAND3 MCU COL4A4 CCNI PPP4R1 SH3D19 JARID2 METTL2B UTRN KIF13B RRBP1 RPS23 GATAD2B HSPA9 MTHFD1L TFCP2 COBLL1 CLASP1 PTPN12 AXL PDE7A DGKH HIP1 PIAS1 ABCC3
PXDN LCOR FLNA DMXL2 NFATC3 RC3H1 SERINC5 CRIM1 RICTOR GTF2IRD1 MAP3K14 SUPT16H PACS1 FNDC3B HSPG2 PDXK TANC2 ABCC4 WSB1 PAPPA KIFC3 LSM14A P3H4 VCL GAREM1
TRAPPC12 PRDX1 TBC1D8 MBNL1 RBMS1 CNKSR2 AOPEP PACSIN2 HOOK3 RNF111 UHRF2 NPAS2 SHLD2 MLH3 CMIP DOCK5 NEMF MACF1 NCOR2 KIAA0232 SPATS2 ARL15 PER2 AKAP13 CAND1
MAP7 BMPR1B HM13 KYNU LUC7L3 DHX29 SRSF11 GPATCH2L TMEM87A RHPN2 ROBO1 MRC2 CD55 CTPS2 PRKAA1 FAM177A1 RAPH1 CADPS2 CAMK1D TAX1BP1 ZMYND8 XPNPEP3 CNNM2 ETV6 BTBD7
ARHGAP26 RPS3 ATL2 RANBP10 STARD7 MAP3K21 PSME4 LTBP1 HSPA8 SLC22A3 RPL8 TBL1XR1 PTGR1 TGFB1 MORF4L1 SHLD1 PLAUR KRT81 LDLRAD4 CSTPP1 LRMDA DLG1 OPA3 PLCXD3 CEP126
SIPA1L3 TNRC6A GGA2 CDC42SE2 NRAS CLINT1 MTUS1 AMBRA1 TDRP KDM3B ITGAV ZCCHC10 CPT1A BASP1 TAF8 CD151 WDR45B NFIA CDCA2 CLSTN1 RBM41 GORASP2 WWC1 TC2N PCED1B
FHIT SEC11A NRBP1 TNS4 AKT3 SLC7A11 SYNE2 RPLP2 BPTF PGM2L1 EP300 DARS1 NDUFS1 CELSR1 KSR1 NRP2 TNFRSF10B PDLIM1 GEN1 BMERB1 TP63 MROH1 TCF12 B4GALT4 MTFMT
DENND11 SLC25A3 DIDO1 WIPF1 CACNA1D ZDHHC17 USP34 ZNF652 SUCO SPATA6L PDE8A MGLL B4GALT1 AKAP6 MUC5B P4HB ABTB2 SLC4A2 STYXL1 N4BP2L2 ARHGAP44 FGG SON SMARCC1 TBC1D32
PA2G4 RAI14 MAVS CSGALNACT1 PHF21A PRC1 EZR CYTH3 SESTD1 CYP20A1 OTUD7B C5 AKAP10 USP36 GPRC5A ITGA3 SLC7A5 CLIP2 TM4SF4 TUBGCP5 MAN1A2 IGFBP4 TTC17 LITAF APP
